# deferasirox DB01609 human GSE11670 sample 2571

Organism: Homo sapiens
Source: Enrichr library Drug Perturbations from GEO
Set type: genes differentially expressed after treatment with a drug or compound
Resource: http://www.ncbi.nlm.nih.gov/geo/

Up-regulated or higher (216):
PIR, PYCR1, MTHFD2, EEF1A2, CBS, RTN4, MS4A3, ANXA1, ASNS, TMEM258, PCK2, ANP32B, CARS1, XK, MS4A4A, EEF1G, COX7A2L, MT-CO2, RPL11, PSMG2, TMSB4X, RPL23A, CCDC26, RPL34, TOMM20,
PAXIP1-DT, PAPSS1, RPS14P3, UBAC1, EPRS1, RPLP0P6, TARS1, RPS18, TFRC, NELFE, DCAF6, GLUL, EIF1, HERPUD1, EEF1A1, UQCRH, MT-ND4, MT-CO1, CENPU, H3P6, RPL12, EIF2S2, RPS3A, EEF1A1P9, ATF4,
ABCB10, ACSM3, RPS12, HAX1, TPT1, TALDO1, UBB, GYPA, DAP3, RPL22, IDH1, LBR, SNHG6, CCNB1IP1, RPL14, TXNIP, RPL4, RPL36A, SHMT2, MLH1, MARS1, ST6GALNAC1, HMGB2, RPS9, EIF3E,
CMBL, DDIT4, SMIM19, NOP53, RPL29, RPL28, OAZ1, RPL8, CTH, ECH1, SPIN4, RPS3, RPL18AP3, CEBPB, RPS7, CR1L, CPOX, TXNDC12, OPHN1, LGALS1, HBE1, CHCHD2, RPS5, IDH2, AARS1,
RPL10A, RAB27A, FDFT1, UBA52, GAGE12C, CFH, RPL32, YARS1, QPRT, MND1, EIF3H, CFAP95, LINC01003, MGST2, ITM2B, UCP2, HBG2, GYPC, RAB13, VWDE, H4C3, GARS1, ZWINT, FADS1, MT-ATP6,
BNIP3L, RPS17, PI4KAP2, MZT2A, NCOA4, ACTG1, OST4, RSL24D1, PPIA, RAD51AP1, PABPC1, NTS, RPN2, RPL30, BEX4, MYL6B, PRIM1, SLC25A3, RPL15, HSD17B11, ADAMTSL4, CFHR1, METTL23, SLC7A5, BMX,
ALDH2, HNRNPA1P10, ITGB3BP, RACK1, TMSB10, GADD45A, NOA1, HMBS, RPLP0, ZCRB1, MT-ND3, TSEN15, ASH2L, WARS1, RPL17, RPL41, CDC45, SNHG32, PHGDH, LAPTM5, ERP29, CPED1, RPL13A, LETMD1, SEC11A,
REEP6, RPS2, BCAT1, RPS4X, GABARAP, XPOT, GAPDH, CAP1, SLC25A6, SLC1A5, GYPB, RPA3, LYL1, MT-ND2, RPS19, DLK1, VIM, TRBC1, CYTOR, RPS16, SLC25A1, RPL13AP6, DSCR8, RPL9, PSAT1,
RPSA, CCNG1, RPS20, RPLP1, RHOXF2B, DYNLT1, RHAG, RPL3, CAMLG, SLC38A2, EEF2, FXYD5, TRBV27, RMI2, PIGP, LAPTM4B

Down-regulated or lower (384):
ABCF1, ACTN4, ADI1, AHSA1, AK2, AMD1, ANXA2, ANXA2P2, AQP3, ATIC, ATP1B3, ATP5MC3, ATP5ME, ATP5MJ, ATP5MK, AUP1, BANF1, BCCIP, BMI1, BOLA3, BZW1, BZW2, C11ORF48, C1QBP, C9orf78,
CACYBP, CALR, CCDC86, CCT2, CCT3, CCT5, CCT6A, CCT7, CD63, CDC123, CDK2AP1, CEBPZ, CFL1, CHAC2, CHCHD1, CHCHD3, CIAO2A, CISD1, CKB, CKS2, CMSS1, CNBP, COA7, COPRS, COX5A,
COXFA4, CRYZ, CSE1L, CTPS1, CTR9, CYC1, CYCS, DBF4, DCTPP1, DDX21, DDX39A, DDX46, DDX47, DHX15, DKC1, DNAJA1, DNAJC2, DNTTIP2, DPM1, DRG1, DYNLL1, EBNA1BP2, ECI2, EGR1, EIF1AX,
EIF2B1, EIF2B3, EIF2S1, EIF3G, EIF3I, EIF4A3, EIF4G2, EIF5, EIF5A, EIF6, ELOC, EMC4, EMP3, ENO1, ENOPH1, EPCAM, ERH, ETF1, EXOSC7, FABP5, FAM162A, FASTKD1, FASTKD3, FAU, FBL,
FEN1, FUCA2, G6PD, GAL, GAR1, GCSHP5, GEMIN5, GLRX5, GMNN, GNG5, GNL3, GPI, GRPEL1, GTF3A, GTF3C6, GTSF1, H1-2, H2AC19, H2AC6, H2BC12, H2BC12L, H2BC5, H2BC6, H2BC7, H3-3B,
HARS1, HBA1, HK1, HMGB1, HNRNPA3, HNRNPAB, HSD17B10, HSP90AA1, HSP90AB1, HSPA1A, HSPA1B, HSPA4, HSPA5, HSPA8, HSPA9, HSPB1, HSPD1, HSPE1, HSPH1, IMP3, INTS13, JTB, KARS1, KGD4, KPNA2,
KRT10, KRT18, LDHA, LIN28B, LINC00520, LOC100506761, LRRC59, LSM7, LYAR, MAGEA12, MAGEA3, MAGEA6, MAGOH, MARCKSL1, MCM3, MEA1, MIF, MINPP1, MIR1244-3, MLLT11, MRFAP1, MRPL14, MRPL15, MRPL18, MRPL3,
MRPL36, MRPL47, MRPS17, MRPS21, MRPS28, MRTO4, MT-ND6, MTCH2, MTHFD1, NAE1, NDUFA1, NDUFA12, NDUFA6, NDUFA8, NDUFAB1, NDUFB2, NDUFB9, NDUFS3, NDUFS5, NDUFS6, NGRN, NHP2, NME1, NME1-NME2, NMU,
NOC3L, NOL11, NOLC1, NOP10, NOP2, NOP56, NOP58, NPM1, NSA2, NSUN2, NUCLEOLIN, NUDC, NUDT5, OAT, ODC1, PA2G4, PABPC4, PAICS, PARP1, PDIA3, PDIA6, PEBP1, PFAS, PFDN2, PFN1,
PGAM1, PHB1, PHF19, PIGY, PNMA8A, PNO1, PNPT1, POLE3, POLR1C, POLR2E, POLR2L, POM121C, POMP, POP7, PPA1, PPAN, PPIB, PPID, PPIF, PPIL1, PPT1, PRDX1, PRDX4, PRELID1, PRG2,
PRMT1, PRMT5, PRPF19, PSMA1, PSMA4, PSMA5, PSMA6, PSMA7, PSMB2, PSMB3, PSMB5, PSMB7, PSMC3, PSMC5, PSMC6, PSMD1, PSMD11, PSMD14, PSMD2, PSMD8, PSMG1, PTBP1, PTDSS1, PTGES3, PTMAP5,
PTRH2, PUS7, RAB5IF, RAN, RANBP1, RAP1B, RARS1, RDH10, RFESD, RNPS1, RPF2, RPL22L1, RPL26L1, RPL36, RPL36AL, RPL7L1, RPP21, RPP40, RPS25, RPS26, RRP1B, SACM1L, SDF2L1, SEC61B, SEH1L,
SELENOF, SEPHS2, SERBP1, SETP4, SF3B5, SF3B6, SHLD2, SLC20A1, SLC43A3, SLC5A6, SLIRP, SMIM15, SMNDC1, SNHG1, SNHG12, SNRNP25, SNRPB, SNRPD3, SNRPF, SNRPG, SNX3, SPCS1, SPCS2P4, SQLE, SRM,
SRP9, SRSF1, SRSF2, SRSF9, SS18L2, SSB, STARD7, STIP1, STOML2, STRA13, STUB1, SUB1, SUMO3, TCP1, TIMCC, TIMM17A, TIMM23, TIMP1, TMA7, TMEM138, TMEM147, TMEM158, TOMM40, TOMM5, TOMM6,
TPI1, TRA2B, TRIAP1, TRIP13, TRMT10C, TUBA1B, TUBB, TUBB3, TUBB4B, TUBB6, TXN, UAP1, UBE2L3, UBE2N, UBE2S, UBL5, UFD1, UQCR10, UQCRC1, UQCRFS1, UQCRQ, UTP4, VBP1, VCP, VDAC2,
VDAC3, WDR82, YBX1, YWHAB, YWHAG, YWHAQ, ZMPSTE24, ZNF280A, ZNG1A

Study: GSE11670
